Gene list: STAT-5-INHIBITOR
Species: Homo sapiens
Database: Harmonizome dataset LINCS L1000 CMAP Chemical Perturbation Consensus Signatures
Set type: small molecule perturbation
Association: gene-small molecule associations by differential expression of gene following small molecule perturbation
Measurement: gene expression by L1000 assay

Increased expression (2):
SNAP25, IKZF1

Decreased expression (4):
- TCTA (T cell leukemia translocation altered)
- RRS1 (regulator of ribosome synthesis 1)
- CSNK1A1 (casein kinase 1 alpha 1)
- TEX10 (testis expressed 10)
